Set: CPC006 HT29 24H-BRD-K05649647-20.0
Species: Homo sapiens
Database: Enrichr library LINCS L1000 Chem Pert
Set type: genes differentially expressed after treatment with a drug or compound
Resource: https://clue.io/

Up-regulated or higher (83):
ABR, ADH5, AFF1, ANKRD12, BRCA2, BRD3OS, BTF3P11, C2CD5, C5, CBLL1, CCDC144A, CCND2, CD81, CDH3, CEP76, CLN3, CPD, CYP2E1, DKFZP434A062, ENTREP3, EP300, EPN2, ERC2, ERGIC3, FERMT2,
GRIK1, GTPBP8, IDUA, IFI44L, IGKC, ITGA2, KCNJ5, KRT10, MARS1, MLEC, NOC2L, NPHP4, NPRL3, NQO2, NR4A3, OR10J1, PHKA1, PLS1, PLSCR2, PLSCR4, PLVAP, PLXDC1, PLXNA1, PODXL, PROS1,
PRX, RAD50, RFPL2, RFX1, RIMS2, RTN3, SIKE1, SLC22A1, SLC29A1, SLC30A10, SLC38A6, SLC38A7, SLC3A2, SNAPC3, SOD2, SOS2, SPATA6, SPINK2, SPPL2B, SQLE, SRC, SRGN, SRPK3, TAF1A, TBC1D1,
TM6SF1, TNFRSF11B, TRPM3, UCP3, VEGFA, XBP1, ZNF821, ZNF83

Down-regulated or lower (26):
ASMT DNAL4 CYP1A1 GCAT LDAH KRT31 AP1S2 ATP9B ADGRB3 ADCY2 PCMT1 ZSCAN12 FOXG1 AURKA BRD7 ATP8B2 COL5A3 DDR1 NUP133 ATP6V1E1 BBS7 DLGAP1 ZYX MYRF ARL4C
CHRNB1
